Gene set: CPC004 PC3 6H-pifithrin- ?-10.0
Species: Homo sapiens
Database: Enrichr library LINCS L1000 Chem Pert
Set type: genes differentially expressed after treatment with a drug or compound
Resource: https://clue.io/

Up-regulated or higher (62):
ADRA1A, AKAP8L, ALDOB, AMT, AMZ2, ANKRD12, ATP2C1, AZGP1P1, BICD2, BSPRY, C2orf68, CAPZA2, CD81, CDC40, CEP135, CLN3, CRY2, DCAF11, DICER1, DTL, EP300, ERC2, ETHE1, FN1, GDI2,
HADHA, HEBP1, HLF, HLTF, HSP90B1, HSPH1, IGHM, KLHL21, MELK, NREP, NUP93, PHGDH, PLSCR2, PLXDC1, PLXNA1, PMM2, PODXL, POLD4, PTK2B, RFPL2, RFX1, SASH3, SIKE1, SLC22A1, SLC29A1,
SLC38A7, SMC1A, SNAPC3, SPPL2B, SQLE, SRGN, SSTR3, SYNGR3, TBC1D1, TMEM258, UBQLN2, ZNF586

Down-regulated or lower (22):
- ADGRL4 (adhesion G protein-coupled receptor L4)
- ASCC3 (activating signal cointegrator 1 complex subunit 3)
- AURKA (aurora kinase A)
- BHLHE40 (basic helix-loop-helix family member e40)
- BRD4 (bromodomain containing 4)
- CACNB2 (calcium voltage-gated channel auxiliary subunit beta 2)
- CCNC (cyclin C)
- CD3E (CD3 epsilon subunit of T-cell receptor complex)
- COCH (cochlin)
- FERMT2 (FERM domain containing kindlin 2)
- GPX1 (glutathione peroxidase 1)
- H2BC8 (H2B clustered histone 8)
- ID4 (inhibitor of DNA binding 4)
- IGFALS (insulin like growth factor binding protein acid labile subunit)
- MAPKAPK2 (MAPK activated protein kinase 2)
- MFSD1 (major facilitator superfamily domain containing 1)
- NPAS2 (neuronal PAS domain protein 2)
- PPP1CA (protein phosphatase 1 catalytic subunit alpha)
- PRB1 (proline rich protein BstNI subfamily 1)
- RETREG2 (reticulophagy regulator family member 2)
- RMC1 (regulator of MON1-CCZ1)
- SPAG7 (sperm associated antigen 7)
